# GPR160

Organism: Homo sapiens
Source: CM4AI KOLF21J CRISPRi Gene Perturbation Atlas, Harmonizome

Up-regulated genes (223):
ACP3 ACSL5 ADAM20 ADRB1 AKR7A3 ALAS2 ALG1L2 ANKS6 APBB1IP APOL3 AQP8 ARHGDIB ARR3 ASDURF BFSP1 BRME1 C1orf105 C1QTNF1 C1QTNF9B C20orf204 C8orf90 C9orf57 CABCOCO1 CBFA2T3 CBLN3
CCDC150 CCDC166 CCDC83 CD22 CENPH CEP135 CFAP107 CFAP45 CHRDL2 CIDEA CIMAP1D CLEC5A CLEC9A CNTN6 COL11A2 CORT CPSF4L CRACD CRYBB2 CST9L CYP27B1 DCAF7 DERPC DOK7 DUXB
ENPP2 ENSA ERI3 ERP29 ERVV-1 ESX1 ETV3L F2 FAM187B FAM9B FBXO39 FGF17 FNDC7 FSCN2 GAS2L2 GDF7 GFRAL GMCL2 GNG13 GOLGA6D GPAT2 GPR35 GPR52 GPR61 GRK1
H4C1 HCRTR2 HIC1 HLA-DQA1 HOXB1 IFNL4 IGF2 IGFL3 IL15RA IL16 IL17F ISLR2 JKAMP KAT6A KIAA1328 KIRREL2 LCP2 LDHC LHX2 LILRB5 LMNTD1 LRRC32 LRRC74B MAGIX MAP3K4
MEIS1 MIP MPIG6B MRC1 MS4A4A MSMP MYH13 NAPRT NDUFAF7 NEUROD1 NPC1L1 NPR3 NR1H4 NR2F2 NRM NRN1 NTRK2 NUDT4B NUTM2F OAS1 OLIG3 OR52K2 OR52N4 OR5V1 OR9K2
OXGR1 P2RX2 PABPC1L2A PAXBP1 PFDN2 PGM3 PIK3C3 PKD2L1 PLAAT4 PLIN1 PPCS PPEF2 PRG2 PROZ PRR35 PRRX1 PRSS33 PSG11 PSG8 PSMC3IP PSORS1C1 PTGIR PTTG2 QSOX1 RBM38
RESP18 RGR RGS8 RITA1 RNF169 RNF6 ROPN1L RPS2 RSAD2 SCAMP3 SCIN SDCCAG8 SDSL SEPHS2 SF3B4 SLC11A1 SLC25A13 SLC25A6 SLC27A4 SLC35G1 SLC41A2 SLC43A3 SLC7A9 SLC9A4 SLIT2
SMCO3 SMG5 SMIM10L2B SMIM39 SPAAR SPACA5 SPAG8 SPATA6L SPINK14 SPMIP2 SPP2 SPTBN1 SRARP SRGN SRPX2 SSTR1 SSTR4 STK38L STMN4 SULT2A1 TBC1D10C TBC1D28 TCEAL7 TFEB TLR10
TLR6 TMEM158 TMEM167A TMEM275 TMIGD3 TMPPE TMPRSS3 TNFRSF19 TRIM15 TRIM31 TRPV2 TYRP1 UTP25 VAMP7 VRK2 VWA3B WDFY4 ZC3H12D ZMYND10 ZNF225 ZNF316 ZNF662 ZSCAN4
